Set: Carcinoma, Hepatocellular C0019204 mouse GSE4612 sample 315
Species: Mus musculus
Database: Enrichr library Disease Perturbations from GEO
Study: GSE4612
Set type: genes differentially expressed in disease samples or models against controls
Resource: http://www.ncbi.nlm.nih.gov/geo/

Up-regulated or higher (363):
Gapdh Dstn Ermp1 Spint2 3930401B19Rik Sparc Fgl1 Rnaset2a Slc6a13 Rpn2 Sema4g C6 Eno1 H3f3b Rnpepl1 Dcn Ttpa Myl6 Lyz1 Gpx4 Aldh1a7 Ctdsp1 Saa2 Ahsg H2-T23
Cyp7a1 Shisa5 Fga Slc25a5 BC094435 Ifitm3 Actb Tmsb4x Tm4sf4 Oplah Errfi1 C2 Hexa Aprt Pdcd6 P4hb Reln Phyh Polr2l Atp5mj Sdc1 Ubb-ps Ptma Ctsd Actg1
Lap3 Ces1g Tuba1b Myh9 Sqor Bsg Krt18 Rplp1 Pglyrp2 Fbp1 Eno1b Atxn10 B2m Mgp Slc25a39 Nadk Cyp2f2 Abcb11 Plac8 Ctsb Saa1 Cdh1 Gm12481 Rps3 Sat1
Tpi1 LOC100503055 Cd36 Bst2 Bckdhb Gstm1 Serpinf2 Rps27l Npc2 Fdx1 Rpl12 Ubd Pcyt2 Comt Esd H2-T22 Atp5f1b Hp Ctsz Akr1a1 Tax1bp3 Cd81 Gpt Hpn Ppia
Gng5 Ctss Hacd2 Col4a1 Cst3 Serpind1 Atp6v0c H2-D1 Igtp Fn1 Chmp5 Parp16 Pfn1 Bgn Lgmn Serpinc1 Ndufa3 LOC100048552 Gc Mdh2 Serpinb6a Rplp2 Cpn1 Mif Rras
Cstb F12 Apoa5 Slc2a2 Cox7a2 Ifih1 Atp5f1a Idh2 Dbi Csf1r Myl12b Tmem176b Mcl1 Prdx1 Serinc3 Apoe Mbl2 Scd1 Slc25a47 App Ldha Tspan4 Pck1 Copz1 Lpl
Tgm2 Gstm3 Saraf Lgals9 C3 Acp5 Lrg1 Ghitm Selenbp1 Sptan1 S100a10 Copa Litaf Ephx1 Slc39a4 Cd74 Ywhah Bhmt Cryz Rtn4 H2-Q10 Cox19 Tmem150a Krt8 Tm6sf2
Htatip2 Cfl1 Neat1 Fkbp1a Slc25a3 Aldob C1s1 Ccl9 Septin9 H2-K1 H2bc13 Rack1 Lgals3bp Psme2 Fdps Cfi P2rx4 Reep6 Psmd8 Sult1a1 Pnpo Ly6d Hspb1 Rbp1 Atox1
Cdhr5 Ass1 Cltc Pgk1 Cpne3 Rpl41 Tob1 Rnh1 Lgals1 Psmb8 Serpina10 Gss Rpl13a Ambp Calm2 Vamp8 Rplp0 Spp1 Ctsl Pcbd1 Cox5a Aplp2 Gpx1 H2bc4 Ppa1
Hhex Txn1 Ugdh Psen2 Rpl23a Jund Cyp2a5 Serping1 Rpl17-ps10 Mup7 Anxa5 Psmb9 Cyb5r3 Fmo5 Fth1 Trf Steap4 Abhd14b Gpi1 Tyrobp C4bp Hpx Serpina6 Clec4f Hgd
Got1 Fasn Cystm1 Lamp1 C1qa Itih3 Vtn Laptm4a Ctsh Apoc2 Lum Clptm1l Tmsb10 Chdh Irf7 Lcn2 Cyp2a12 Psap Hrg Cyp2c23 Mknk2 Arhgdia Calr Gsta1 Gsta4
Dap Gabarap Ctsa Rhob Rdh9 Ccnd1 Pnp Ifitm2 Gstk1 Selenof Clu Cd5l AW112010 Igfbp7 Eppk1 Pcna Orm1 Acat2 Apoa4 Mpp1 Apol9b Akr1b1 Grn Itm2b Ly6a
Qprt Mfge8 Cyp3a11 Capns1 Gm16374 Rab1b 2010003K11Rik Itm2c H2-Aa Tgtp1 Gnai2 Gsta2 Chchd2l2 Col3a1 Morf4l2 LOC100504949 Selenow Tmt1b Lsr Pcyox1 Gm8225 S100a11 Acadm Fmo1 Psme1
Dhcr24 Gas6 Ost4 Cideb Cyp2c38 C4b Alas1 Tmem176a 1200015M12Rik Lyz2 Mpeg1 Wasf2 Uox Coxfa4 Rarres2 Eif6 Rpl22l1 Cnn3 Cp Slpi Rnf145 Gstm2 Ptgds Dynlrb1 Hmgcs1
Aqp8 Plpp2 Ftl1 Nfe2l2 Ifi27l2b C1qc Gm5526 Apof Serpina3n Rpl17-ps9 E430024C06RIK Arpc2 Mmp15

Down-regulated or lower (237):
Slc27a2, Pgrmc1, Mmd, Atp5mf, Rpl36, Slco1b2, Rpl8, Eif2b4, Serpina3k, Cyp7b1, Apom, Msrb1, Serpina1b, Hmgcs2, GM3601, Qdpr, Haao, Rpl36al, Ces1e, Slc25a20, Tuba4a, Thrsp, Keg1, Fau, Rps27a,
Ndufa12, Acox2, Dnase2a, Hibadh, Idh1, Cat, Hagh, Cyp2d26, Tmbim6, Igfbp2, Wfdc21, Dio1, Cbs, Gjb2, Gnmt, Slc22a7, Atp5po, Sult5a1, Atp5me, Ugt2b5, Hsd3b5, Cela1, Cyp2e1, Ndufb10, Npr2,
Hsd3b7, Rps11, Glul, Pipox, Mug3-ps, Oaz1, Ang, Ugt2b1, Cyp2d10, Ech1, Serpina1c, Aldh2, Ugt3a1, Ces1c, Ca3, Lect2, Cyp2c50, Itih4, Gsta3, Ephx2, Apob, Slc27a5, Rps26, Apoh, Igf1,
Ghr, Acat1, Acad11, Crp, Csad, Apoc3, Mat1a, Ces1d, Acox1, Atf5, Ndrg2, Rpl39, Rps27rt, Rpl26, Agt, Rpl27a, Slc22a1, Rpl34, Apoa2, Cyp2j5, Apoc4, Ahcy, Ndufb5, Mcm10, Osgin1,
Polr2i, Acsl1, Nat8f2, Rps6-ps4, Ndufb9, Glo1, Tm7sf2, Sdc4, Kng1, Proc, Serpina3m, Sdhb, Cyp2c29, Sod1, Cyp8b1, Rps18-ps6, Cyp3a25, Cyb5a, C8g, Slc22a30, Rpl14, Apoa1, Dpyd, Manf, Cpox,
Cps1, Agxt, Marchf6, Cyp27a1, Hamp, Hsd11b1, Aox3, Hspa5, Rpl38, Acadsb, Fah, Higd1c, Sord, Hebp1, Arg1, Rps23, Plg, Akr7a5, Klkb1, Ubc, Ttc36, Etfb, Cyp2c54, Ugt3a2, Gm4076,
Pon1, Saa4, Pank1, Herpud1, Fads1, Eci2, Abcd3, Hacl1, Retsat, Pxmp2, Ces1f, Afm, Rdh7, Rida, Creld2, Abcb4, Chchd10, Hba-a2, Gclc, C9, Rbp4, Cyp2c68, Elovl2, Rgn, Cdo1,
Slc38a3, Rcl1, Hao1, Plekhb1, Oat, Rpl11, Tsc22d1, Nat8f1, Mup5, Cyp2d9, Hadhb, Serpina1a, Galt, Rps3a1, Adtrp, Acsm1, Fgg, Slco1a1, Tdo2, Upb1, Ttc39c, Mup10, Elovl3, Upp2, Uqcrb,
Akr1c6, Leap2, Srebf1, Ndufb11, Hsd3b2, Hpd, Syvn1, Ces3b, Acadvl, Ndufa6, Grhpr, Amy1, BC021614, Rpl35a, Ppp1r3c, Fermt2, Mug1, Cyp1a2, Lifr, Abca8a, Oaz1-ps, Rps14, Aldh1a1, Aldh6a1, Ddt,
Rps28, Dcxr, Nudt7, Ttr, Slc10a1, Inmt, Akr1c14, Fetub, Fabp1, Aldh9a1, Cyp2d13, Ces2a
